GSE169356_2_v_3_ivermectin_human
Homo sapiens, Harmonizome dataset RummaGEO Drug Perturbation Signatures

c4 2 dmso sample type human prostate cancer cell line cells vs c4 2 ivm12 sample type human prostate cancer cell line 12 um ivermectin 48 hours cells (RummaGEO, )

Study: GSE169356
Link: https://rummageo.com/term-search?q=GSE169356
Set type: drug perturbation
Association: gene-drug perturbation associations by differential expression of gene following drug perturbation
Measurement: gene expression by RNA-seq

Increased expression (723):
AARS1, AATF, ABHD17C, ABHD4, ACAP2, ACTG1, ACTN1, ACTN4, ACTR10, ACTR3, ADAM10, ADAM17, ADGRG1, ADH5, ADNP2, AEN, AFDN, AFF4, AGPAT5, AHCYL1, AHCYL2, AHI1, AKAP17A, AKAP8L, ALDH3A2,
ALKBH3, ANKHD1, ANKRA2, ANKRD12, ANKRD28, ANO10, ANXA7, AP2B1, APBA3, APLP2, APPL1, ARF1, ARFGEF2, ARHGEF12, ARHGEF5, ARID4B, ARL8B, ARPC2, ARRDC3, ASCC3, ATF3, ATG12, ATG2A, ATG5, ATP11B,
ATP6V1D, ATP6V1E1, ATP6V1H, ATRNL1, AZIN1, B3GALNT2, BAG6, BAIAP2L1, BBS5, BCAP29, BCL10, BCL2L13, BEX4, BHLHE40, BLVRA, BMF, BNIP3, BNIP3L, BOD1L1, BRD4, BTAF1, BTG1, BTG2, C1orf198, C2orf69,
C5orf22, C6orf89, C9orf72, CALU, CAMSAP2, CANX, CAPN2, CAPN5, CAPN7, CASK, CBX4, CCDC149, CCDC174, CCDC186, CCDC6, CCDC93, CCNI, CCPG1, CCSER2, CDC34, CDK12, CDKN1B, CDKN2C, CDR2, CEMIP2,
CEP57, CIART, CIPC, CLIC1, CLIP1, CLTC, CMTM4, CNN2, CNNM2, CNNM4, CNOT1, COBLL1, COG1, COLEC11, COPA, COPB2, COPG1, COPS3, COPS5, CPEB4, CRBN, CREBRF, CREG1, CRKL, CRY2,
CSNK1D, CSNK1G1, CSNK2A2, CTBS, CTNNA1, CTNNAL1, CTNND1, CYFIP2, CYSTM1, DAAM1, DAD1, DAPK3, DAZAP2, DCAF10, DCP2, DCTN1, DCUN1D3, DDB2, DDIT3, DDX3Y, DDX47, DDX49, DDX59, DENND5A, DERL1,
DGKD, DHX36, DIABLO, DICER1, DIP2B, DLG5, DLGAP4, DNAJA3, DNAJB5, DNAJB9, DNAJC1, DNAJC3, DOK5, DTNBP1, DUSP15, DUSP3, DUSP5, DYM, DYNC1H1, DYRK1A, EAF1, EDEM1, EDEM2, EEIG1, EFNA1,
EFR3A, EGFL7, EIF1, EIF4G2, ELAPOR2, ELF3, ELP2, EMC3, EMD, EML2, EOLA2, ERBIN, ERCC6, ERLEC1, ERN1, ERP44, ERRFI1, EVA1B, EXOC3, EXOC8, EZH2, FAM120AOS, FAM174A, FAM220A, FAM229B,
FBXO22, FBXO42, FBXW7, FDFT1, FERMT2, FHIP1A, FHIP2A, FICD, FIP1L1, FLCN, FLNA, FLYWCH1, FMR1, FNDC3B, FNIP1, FOXJ3, FOXO3, FTH1, FXR1, FYTTD1, FZR1, GAB2, GABARAPL1, GAD1, GADD45A,
GADD45B, GALK2, GAN, GANAB, GAPVD1, GARS1, GAS2L3, GATAD2B, GCLM, GDE1, GDF15, GFPT1, GGNBP2, GHITM, GIT1, GLG1, GLRX3, GMEB2, GMPS, GNAI3, GOLGA3, GOLGA4, GOLGA7, GOLGA8B, GOLGA8N,
GOLGB1, GOLPH3L, GOLT1A, GOSR2, GPAT3, GPCPD1, GPR107, GSK3B, GSN, GTF2IRD1, GTPBP1, GTPBP2, GXYLT1, GZF1, H1-10, H1-2, H2BC21, H2BC5, HABP4, HACD2, HBP1, HDLBP, HECTD1, HERPUD1, HEXB,
HIPK3, HMGB2, HMGCS1, HMGXB4, HOPX, HOXB9, HSP90B1, HSPA13, HSPA4L, HSPA5, HSPA9, HUS1, ICA1, ID1, ID2, ID3, ID4, IDI1, IER5, IFRD1, IKZF5, IL13RA1, IL6R, IL6ST, ILK,
INSIG1, IRF1, IRF2BP2, IRF2BPL, IRF6, IRS2, ISCU, ITFG1, ITPR1, JADE3, JMJD1C, JMY, JTB, JUN, KCMF1, KCNN4, KCTD9, KDM1B, KDM3A, KDM5A, KDM5B, KDM7A, KIAA1191, KIF1B, KIF3A,
KLC1, KLF10, KLF3, KLF6, KLHDC10, KLHL24, KLHL28, KMT2A, KMT2C, KPNA4, KTN1, LAMC1, LCORL, LHFPL2, LIN54, LMAN1, LMBR1L, LMTK2, LNX2, LONP1, LPP, LRIG3, LRRC1, LRRC59, LYST,
MACF1, MAN2A1, MAP1B, MAP1LC3A, MAP1LC3B, MAP3K2, MAP3K21, MAP7, MAPK1, MAPK6, MAPRE1, MARCHF5, MARCHF6, MARF1, MARK3, MBD1, MCFD2, MCPH1, MDM2, MEAK7, MED21, METAP2, MFN1, MGMT, MIDEAS,
MIER1, MKLN1, MKNK2, MKRN1, MMAB, MMADHC, MORC4, MPRIP, MRPL10, MRPS22, MSMO1, MTMR3, MTX3, MYH9, MYO10, MYO5A, NAMPT, NATD1, NBAS, NBR1, NCK2, NCKAP1, NDEL1, NDFIP1, NEBL,
NEDD4, NFE2L2, NFIL3, NFXL1, NGLY1, NIBAN1, NIPBL, NLRC5, NMD3, NPC1, NPC2, NPEPPS, NQO2, NR1D1, NR1D2, NSD3, NSFL1C, NSMCE2, NUP58, OBI1, OGA, OPTN, OSER1, OSGIN2, OTUD1,
P4HA2, PACS1, PACSIN2, PAFAH1B1, PAIP2, PALLD, PARP4, PATL1, PCCA, PCDHB16, PCGF5, PCID2, PCLO, PCM1, PCNP, PCNX1, PCSK1N, PDCD10, PDIA3, PDLIM5, PDXDC1, PEA15, PECR, PELI2, PER1,
PGM3, PHC3, PHF1, PHYH, PIGA, PIKFYVE, PIM3, PIP4P2, PIR, PJA2, PLA2G12A, PLEKHA5, PLEKHB2, PLPP6, POGK, PPP1R11, PPP1R15A, PPP1R3B, PPP3CC, PRDM4, PRKAR1A, PRPF18, PRPF8, PRPSAP1, PRRC2C,
PSMC1, PSMC6, PSMD10, PSME4, PSMF1, PTP4A2, PXK, QKI, RAB1A, RAB21, RAB27A, RAB39B, RAB3GAP1, RAB3GAP2, RAB3IP, RABGAP1, RAD21, RALA, RALGAPB, RANBP10, RANBP2, RAPGEF2, RAPH1, RASD1, RB1CC1,
RBCK1, RBM5, RBPJ, RCAN2, RELA, RFC2, RHBDD2, RHEB, RICTOR, RNF10, RNF11, RNF14, RNF150, RNF181, RNF185, RNMT, RORA, RRAGC, RRAGD, RRM2B, RTCA, SAMD8, SARAF, SART3, SASH1,
SAV1, SCD, SCYL1, SCYL2, SDAD1, SDCBP, SEC13, SEC24B, SEC24D, SEL1L3, SELENOM, SELENOS, SERINC1, SERINC2, SERP1, SERTAD3, SETD2, SETD3, SETD5, SETX, SF3B2, SFXN3, SGTA, SGTB, SH3GLB1,
SH3GLB2, SH3TC1, SIAH2, SIPA1L2, SKIL, SLBP, SLC20A1, SLC22A5, SLC25A25, SLC30A1, SLC35A3, SLC3A2, SLC49A4, SLC7A11, SLC9A2, SLFN5, SLK, SLU7, SMAD4, SMAD5, SMAD9, SMC3, SMG6, SMG7, SMIM14,
SNX18, SNX2, SNX3, SPAG9, SPIRE1, SPSB3, SPTY2D1, SPX, SQSTM1, SRGAP2, SRGAP2B, SRP72, SRPK2, SRPRA, SSR3, STK24, STK32A, STK40, STRN, STT3A, STX3, SUCLG1, SUDS3, SWI5, SYF2,
TAB2, TACC1, TALDO1, TANGO2, TAOK1, TAPT1, TAX1BP1, TBC1D15, TBC1D20, TBC1D22B, TC2N, TCEA1, TGIF1, THAP3, THAP5, THOP1, TIAL1, TIGD2, TLK2, TMBIM6, TMED2, TMED7-TICAM2, TMEM106C, TMEM140, TMEM167B,
TMEM263, TMEM41B, TNFRSF10B, TNFRSF21, TNKS, TNKS2, TOM1, TOM1L1, TP53INP2, TPD52L1, TPM3, TPM4, TRAF3IP2, TRIB3, TRIP10, TSPAN7, TTBK2, TTC39B, TTF1, TUBB, TUBE1, TUBG2, TUFT1, TULP3, TXNRD1,
UAP1L1, UBALD1, UBC, UBE2A, UBE2D3, UBE2H, UBE2W, UBL4A, UBN1, UBQLN1, UBR3, UBR4, UBR5, UBXN2B, UBXN7, UGP2, ULK1, UNC5B, UPP1, USO1, USP32, USP36, USP6NL, USP9X, VAMP7,
VCL, VEGFA, VMP1, VPS13D, VPS26A, VPS37A, WAC, WARS1, WASL, WBP2, WDR1, WDR19, WDR26, WDR41, WDR48, WEE1, WHAMM, WIPI1, WIPI2, WNK1, WSB1, XBP1, XPC, XPNPEP1, XPO5,
XPO7, YIPF6, YOD1, YPEL2, YPEL5, YWHAZ, ZBTB10, ZBTB11, ZBTB21, ZC2HC1A, ZC3H6, ZCCHC4, ZFAND2A, ZFPL1, ZFR, ZMAT3, ZNF367, ZNF433, ZNF554, ZNF664, ZNF77, ZRANB1, ZSWIM8

Decreased expression (1437):
AADAT, ABAT, ABCA2, ABCA3, ABCC10, ABCC4, ABCC6, ABCD1, ABCD4, ABHD14A, ABHD14B, ABHD2, ACAA2, ACACA, ACADM, ACADSB, ACAP3, ACKR3, ACLY, ACOD1, ACOT11, ACOT7, ACP3, ACSL3, ACTL10,
ACY1, ADAM11, ADAM22, ADAM7, ADAM8, ADAMTS1, ADAP1, ADARB2, ADAT3, ADD3, ADGRA3, ADGRG6, ADGRL1, ADH1C, ADISSP, ADM2, ADM5, ADRA2A, AFMID, AGK, AGPAT2, AGPAT4, AGRN, AGXT, AHCY,
AHRR, AIFM2, AJM1, AJUBA, AKAP5, AKAP7, AKR1A1, ALDH16A1, ALDH1A3, ALDH1B1, ALDH2, ALDH3B2, ALDH5A1, ALG1, ALG14, ALG8, ALKBH2, ALKBH4, AMIGO2, AMPD2, ANK3, ANKHD1-EIF4EBP3, ANKRD11, ANKRD16, ANKRD29,
ANKS6, ANO9, ANP32A, ANTKMT, ANTXR1, AOC2, AOC3, AP1S3, APBA2, APEX1, APRT, AREG, ARHGAP22, ARHGAP27, ARHGAP28, ARHGAP6, ARHGAP8, ARHGDIG, ARHGEF17, ARHGEF19, ARHGEF25, ARHGEF26, ARID5B, ARL17B, ARL6IP6,
ARMC12, ARMC6, ARRB1, ASB13, ASIC1, ASPNAT, ASS1, ATAT1, ATIC, ATL3, ATP11A, ATP1B1, ATP2A2, ATP2B1, ATP2B4, ATP5F1D, ATP6V1E2, ATXN7L1, ATXN7L2, ATXN7L3, AVIL, B3GALT6, B4GALNT4, B4GALT2, B4GAT1,
B9D1, BAHCC1, BAIAP3, BAMBI, BANF1, BANK1, BCAM, BCAT1, BCDIN3D, BCHE, BCL2L10, BCL6, BCS1L, BDH1, BDP1, BLOC1S6, BMP1, BOC, BOP1, BPHL, BRCC3, BRD3, BRI3BP, BTNL9, BZW2,
C10orf143, C10orf88, C14orf93, C17orf107, C1D, C1GALT1C1, C1orf116, C1orf216, C1QBP, C1QL4, C1QTNF3, C1QTNF6, C1R, C1RL, C2CD4D, C2orf15, C2orf72, C2orf81, C3orf62, C9orf152, CA12, CAB39L, CABLES1, CACNA2D2, CALML4,
CAMK2N1, CAMKK2, CAMKV, CANT1, CAPN3, CARD8, CARS2, CBLN2, CBX5, CBX8, CCDC102A, CCDC106, CCDC125, CCDC137, CCDC157, CCDC169-SOHLH2, CCDC183, CCDC28B, CCDC39, CCDC51, CCDC57, CCDC69, CCDC78, CCDC83, CCDC88B,
CCDC92, CCM2, CCND1, CCR5AS, CCT3, CCT5, CD320, CD9, CDC7, CDH26, CDK18, CDK19, CDK2AP1, CDK5R1, CDNF, CEACAM19, CELSR3, CENPN, CENPVL3, CERK, CERS1, CES3, CFAP410, CFAP44, CFAP69,
CGN, CGREF1, CHAC1, CHD1L, CHD3, CHDH, CHGA, CHPF2, CHRNA10, CHST10, CHST12, CHTF18, CILK1, CILP, CITED2, CKB, CKMT1A, CKMT1B, CLCN2, CLDN15, CLDN8, CLEC2D, CLEC3B, CLSTN1, CMBL,
CNKSR3, CNTN5, CNTNAP1, CNTNAP4, COA7, COBL, COG4, COL12A1, COL18A1, COL26A1, COL27A1, COL28A1, COL2A1, COL6A1, COL7A1, COL9A2, COL9A3, COMT, COQ10A, COQ7, COQ8A, CPNE3, CPNE7, CPT1A, CPT1B,
CRACR2B, CREB3L4, CROCC, CROT, CRTC1, CRYZ, CSTF3, CT45A5, CTBP1, CTDSP1, CTRL, CTXN1, CXCL16, CYB5A, CYB5D2, CYP3A5, CYP4V2, DARS2, DBNL, DCAF13, DCAF6, DDC, DDX5, DDX56, DEF6,
DEGS1, DFFB, DGAT1, DGAT2, DGCR2, DGCR8, DGKH, DHCR24, DHFR, DHFR2, DHRS3, DHRS7B, DHX58, DIDO1, DNAAF5, DNAH2, DNAH5, DNAJA1, DNAJC11, DNAJC17, DNAJC22, DNAJC5, DNASE1, DNASE1L1, DNASE2B,
DOC2A, DOCK1, DOCK4, DOK1, DOLK, DPEP3, DPYSL5, DRC3, DSC3, DSE, DSEL, DTNB, DUS3L, DUSP4, DYNLL1, EBPL, ECH1, ECSIT, EDA, EEF1A2, EEF2KMT, EFCAB12, EFCC1, EFHC2, EFNA5,
EGFL8, EHF, EIF2S3, EIF3B, EIF4A1, EIF5AL1, ELFN2, ELK4, ELP6, EMB, EME2, EML3, ENDOG, ENO3, ENOX1, ENTPD1, ENTR1, EPB41L1, EPHA3, EPHA8, EPHB4, EPHX2, EPOP, ERBB2, ERCC1,
ERGIC1, ERMAP, EVL, EWSR1, EXD2, EXOSC4, EXOSC5, EXOSC6, EXTL2, F12, F2R, F5, FA2H, FAABTP, FAAP100, FADS2, FAM111A, FAM171A1, FAM174C, FAM216A, FAM229A, FAM237B, FAM53A, FAM86B1, FANCF,
FASTK, FASTKD3, FASTKD4, FASTKD5, FBLL1, FBLN2, FBXL17, FBXL19, FBXL6, FBXO2, FBXO9, FCGBP, FGF21, FGFBP3, FGFR4, FGFRL1, FHDC1, FHOD1, FKBP10, FKBP1A, FKBP7, FNDC10, FOLH1, FOXA1, FOXD4,
FOXD4L1, FOXD4L4, FOXD4L5, FOXN4, FOXRED2, FRMPD1, FRMPD2, FSCN1, FSCN2, FSD1, FTCD, FUS, FUZ, FXYD3, FZD9, G3BP1, G6PC3, GAA, GABPB2, GABRB3, GAGE12F, GALNT11, GALP, GAMT, GARIN1A,
GASK1A, GASK1B, GATD1, GATD3, GBP4, GCNA, GCNT1, GCNT2, GDF11, GDF7, GDPD1, GDPGP1, GEMIN6, GGA1, GGT1, GHDC, GIGYF1, GIMAP6, GKN1, GLB1L2, GLDC, GLYAT, GLYATL1, GMNC, GNG13,
GNG4, GNPTAB, GPC2, GPR158, GPR161, GPR35, GPRIN1, GPRIN2, GPSM1, GPT2, GPX1, GRB10, GREB1, GRID1, GRK1, GRPEL1, GSTA1, GSTA4, GSTO2, GSTT2B, GTF2E1, GTF2H2, GTF2IRD2B, GTF3C6, GTPBP10,
GUCD1, GUCY1A1, GULP1, GVQW3, H2AX, H4C15, HACD4, HAGHL, HAP1, HBQ1, HCFC1R1, HDAC10, HDGF, HEATR3, HECTD2, HELLS, HERC6, HES6, HEXD, HEXIM1, HGD, HILPDA, HIPK2, HIVEP1, HLA-DMA,
HLA-DMB, HLA-DOB, HMBS, HMGB1, HMGCS2, HNRNPA1, HNRNPA2B1, HNRNPM, HNRNPR, HOMER3, HOXB13, HOXC6, HOXC9, HPN, HS3ST1, HS6ST1, HSD11B1L, HSD3B7, HSF4, HSP90AA1, HSP90AB1, HSPA12B, HSPB1, HSPE1, HYAL2,
HYAL3, ICMT, IFRD2, IGF1R, IGFBP2, IGSF9, IKBKE, IL18BP, IL22RA1, IL27RA, IL36RN, IMP4, IMPDH1, IMPDH2, INF2, ING3, ING5, INPP4B, INPP5J, INPPL1, IP6K2, IPO4, IQANK1, IQCE, IQGAP2,
IRX3, ISL2, ISOC2, ITFG2, ITGA10, ITGB4, ITIH4, ITPRID2, JAG1, JAG2, JAGN1, JCAD, JDP2, JMJD8, JPT2, JRK, JUP, KANSL1, KAT14, KAT2A, KBTBD11, KCNAB2, KCNAB3, KCNH8, KCNJ3,
KCNJ4, KCNN2, KDM4A, KDM6A, KDM8, KIAA0930, KIAA1549, KIF22, KLHL17, KLHL23, KLHL35, KLK2, KLK4, KLKB1, KNDC1, KREMEN2, LAD1, LANCL2, LARP1, LARS2, LBHD1, LCMT2, LDHA, LDLRAD3, LENG9,
LGALS3BP, LGI2, LGI3, LIAT1, LIN7A, LINGO3, LLGL1, LMBR1, LMF1, LMNB1, LMNB2, LMX1B, LOC102724560, LPAR2, LPAR3, LPIN3, LRATD1, LRFN1, LRGUK, LRP8, LRRC26, LRRC31, LRRC45, LRRC56, LRRN1,
LRTOMT, LSM2, LSM4, LSM7, LTBP3, LUC7L3, LUM, LUZP2, LY6E, LY6G5B, LY6S-AS1, LYSMD2, LYSMD4, LZTR1, MACIR, MAF, MAFB, MAGED4, MAGED4B, MAMDC4, MAML3, MAN1A1, MANEA, MAOA, MAP3K12,
MAPK12, MAPK15, MARCKS, MARCKSL1, MARS2, MARVELD1, MARVELD2, MAST4, MAT2A, MATCAP1, MB, MBOAT7, MCCC2, MCF2L, MCIDAS, MCM3, MCM7, MCRIP2, MDK, MECOM, MED31, MEPCE, MESP2, METAP1D, METRN,
METTL1, METTL25, METTL26, MEX3A, MGST2, MICALL2, MICOS13, MIGA2, MINDY4, MIOS, MIPEP, MIPOL1, MKKS, MKRN3, MLF2, MLKL, MLLT6, MLST8, MMACHC, MMP12, MMP16, MON1A, MORN1, MPDU1, MPHOSPH6,
MPHOSPH9, MPV17L, MPZL2, MRM1, MRPL12, MRPL17, MRPL23, MRPL24, MRPS25, MRPS34, MSI2, MSL3, MT1X, MTA1, MTA2, MTAP, MTARC1, MTG1, MTG2, MTHFD1, MUTYH, MXRA8, MYBBP1A, MYC, MYCBP2,
MYD88, MYH10, MYH3, MYO15B, MYO6, N4BP2L1, NAA40, NAAA, NAALADL2, NABP1, NAIP, NALF2, NAPEPLD, NAT14, NAV1, NBEAL2, NBPF8, NCAM2, NCOA3, NCOA5, NDUFB4, NDUFB7, NEIL1, NEK6, NEK8,
NETO1, NETO2, NEU3, NFATC2IP, NFATC4, NFE2L3, NFIA, NFIX, NHERF2, NHLH1, NHLRC3, NIFK, NIPSNAP3A, NIPSNAP3B, NKX3-1, NLGN1, NLRP2, NME1, NMRAL1, NNMT, NOL6, NOP2, NOP56, NOTCH3, NOX1,
NOX5, NPAS1, NPFF, NPIPB6, NPPC, NPR2, NPTN, NR2F2, NR2F6, NRARP, NREP, NRP1, NRXN1, NSD1, NSMCE4A, NSUN3, NT5DC2, NT5M, NTHL1, NUAK2, NUDT17, NUDT8, NUDT9, NUP93, NUTF2,
NXPH4, OAF, OBSCN, OGDH, OGDHL, OR51E1, ORC5, ORC6, OSBPL5, OSBPL8, OSR2, OXLD1, PA2G4, PABPN1, PAFAH1B3, PAGR1, PAICS, PARP10, PARP3, PARP8, PARP9, PARVB, PATZ1, PAX1, PAXX,
PCDHB11, PCDHB14, PCDHB15, PCDHB2, PCDHB5, PCDHB6, PCDHGC3, PCED1A, PCF11, PCGF3, PCMTD2, PCNX2, PCNX4, PCOLCE, PDCD6, PDE3B, PDE4C, PDE9A, PEBP1, PEG3, PERM1, PEX10, PEX11B, PEX11G, PFAS,
PGGHG, PHF12, PHGDH, PHOSPHO2, PIEZO1, PIGM, PIGU, PIGW, PIK3AP1, PIK3R1, PIK3R3, PILRB, PIP4K2B, PITPNM2, PITX1, PKM, PKMYT1, PKNOX2, PLA2G2A, PLA2G5, PLAC8L1, PLCG1, PLCXD1, PLEKHB1, PLEKHG2,
PLEKHG4, PLEKHH1, PLG, PLPP1, PLXDC2, PLXNA1, PLXNB1, PMEPA1, PNKD, PNLDC1, PNLIPRP1, PNMA6A, PNPO, PODXL, PODXL2, POFUT1, POGLUT1, POLD1, POLK, POLR1A, POLR1D, POLR3B, POLR3G, POLR3H, POTEI,
POU2AF2, PPAN-P2RY11, PPFIA2, PPIA, PPIF, PPIH, PPIL1, PPIP5K1, PPM1G, PPP1R10, PPP1R14B, PPP1R14C, PPP1R1B, PPP1R3F, PRAC1, PRAC2, PRAME, PRDM11, PRDX1, PRICKLE2, PRKAA1, PRKACB, PRKAR1B, PRKCD, PRKD1,
PRKG2, PRMT1, PRMT6, PROM2, PRORP, PRR15L, PRR22, PRR36, PRR5, PRRT1B, PRSS27, PRSS8, PRUNE2, PRXL2B, PSAT1, PSCA, PSD4, PSEN2, PSMB3, PSMG4, PSPC1, PSPH, PTCD1, PTCH2, PTDSS1,
PTGFR, PTGR3, PTMA, PTMS, PTN, PTOV1, PTP4A3, PTPN18, PTPRS, PURA, PUS1, PUS7, PUS7L, PYCR3, PYDC1, PYROXD2, QSOX2, QTGAL, QTRT1, RAB15, RAB26, RAB40B, RABEP2, RAD51AP1, RAD51D,
RALYL, RAMP1, RAN, RANBP1, RANBP3L, RANGRF, RAP1GAP2, RAPGEFL1, RARG, RASL10B, RASSF2, RASSF3, RAVER2, RBBP7, RBBP8NL, RBFA, RBM12, RBM24, RBM3, RBM45, RBM47, RBM4B, RBMX, RBPMS, RCC1,
RCC2, RCN1, RCN3, RDH10, RDH11, RECQL4, RECQL5, REEP4, REPS2, RERE, RFLNB, RFX5, RFXAP, RGL2, RGMB, RGS19, RHOB, RIMS1, RIPK1, RLN1, RMDN1, RMDN2, RNASEH2C, RNF125, RNF207,
RNF43, RNF44, RNLS, ROBO3, RPGRIP1L, RPL22L1, RPL7L1, RPS6KA3, RPTOR, RPUSD1, RRS1, RSPH4A, RUVBL1, RWDD2A, RYR3, S100A9, SAC3D1, SACK1H, SACS, SAMD1, SAMD13, SAPCD2, SARS2, SBK1, SCAMP5,
SCARA3, SCLY, SCO2, SDC4, SEC14L3, SECISBP2, SECTM1, SELENOP, SELL, SEMA3G, SEMA6A, SEMA6B, SEPTIN14, SEPTIN3, SEPTIN6, SERPINB6, SFPQ, SFXN2, SFXN4, SGSM1, SH2D4A, SH3YL1, SHANK2, SHANK3, SHF,
SHFL, SHMT1, SHROOM3, SIGIRR, SIPA1L3, SIRAL2, SIRT5, SIX3, SKOR1, SLC10A5, SLC12A9, SLC16A2, SLC16A7, SLC1A3, SLC1A5, SLC22A2, SLC22A3, SLC25A10, SLC25A16, SLC25A20, SLC25A21, SLC25A23, SLC25A45, SLC26A2, SLC27A2,
SLC27A3, SLC29A2, SLC30A4, SLC35A4, SLC35B2, SLC35B4, SLC38A2, SLC38A3, SLC39A10, SLC39A4, SLC39A8, SLC43A1, SLC44A2, SLC44A4, SLC45A2, SLC45A3, SLC46A1, SLC4A4, SLC68A1, SLC6A11, SLC6A9, SLC75A1, SLC9A5, SLITRK6, SMARCA4,
SMARCAD1, SMARCD2, SMARCD3, SMIM45, SMKR1, SMPDL3B, SMTN, SMYD2, SNRNP25, SNRNP35, SNRPD2, SNX21, SORBS1, SORBS2, SORBS3, SORD, SOX12, SOX4, SP9, SPATA1, SPATA13, SPDEF, SPHK2, SPIC, SPIN3,
SPIN4, SPIRE2, SPMIP1, SPOCK2, SPON2, SPPL2A, SPRED3, SPRY1, SPTBN2, SPTBN5, SRCIN1, SREBF1, SRMS, SRPK1, SRSF2, SRSF3, SRSF6, SRSF7, SRSF8, SSBP3, SSBP4, SSTR5, SSX2IP, ST13, ST3GAL1,
ST6GAL1, ST6GALNAC1, STC2, STEAP1, STEAP2, STEAP3, STK25, STK32C, STK39, STXBP5L, STYXL2, SUMF1, SWSAP1, SYNCRIP, SYNGAP1, SYNGR2, SYT4, SYT7, TACR1, TAF15, TAGLN2, TARBP2, TBC1D24, TBC1D4, TBL1XR1,
TBX3, TCHP, TCIRG1, TCTA, TEAD2, TEAD4, TECPR1, TEDC2, TESC, TET3, TFAP4, TFDP1, TFPI, TGFBR3, TGM3, THBS2, THEM4, THOC6, TIMCC, TIMM21, TK1, TKFC, TLCD1, TLE2, TLE3,
TLE5, TLL2, TM7SF2, TMCO6, TMEFF2, TMEM102, TMEM121B, TMEM138, TMEM144, TMEM14A, TMEM184A, TMEM185B, TMEM201, TMEM267, TMEM44, TMEM62, TMEM64, TMEM69, TMEM80, TMEM88, TMPRSS2, TMPRSS4, TMT1A, TMTC4, TNFRSF18,
TNFRSF19, TNFRSF25, TNFSF15, TNNI1, TNRC18, TNS2, TOB2, TOMM40, TOX3, TOX4, TP53, TPI1, TPSG1, TRAPPC1, TRAPPC14, TRERF1, TRIB1, TRIM14, TRIM2, TRIM25, TRIM28, TRIM46, TRIM47, TRIM65, TRIM66,
TRIM68, TRIP6, TRIR, TRMT61A, TRMU, TRNP1, TRNT1, TRPM2, TRPM8, TRPS1, TRPV1, TRUB1, TSC22D3, TSFM, TSHZ1, TSPAN10, TSPO, TSPYL2, TSR1, TSTD1, TTC4, TTC6, TTLL6, TTPAL, TTYH2,
TTYH3, TUBA3E, TUBB4A, TWNK, TXNIP, TXNRD2, U2AF2, UAP1, UBAP1L, UBE2D4, UBE2E3, UBE2N, UBE2Z, UBP1, UBXN8, UFSP1, UGT2B11, UGT2B15, UGT2B17, UHRF1, ULBP3, ULK3, URGCP, UROS, USP11,
USP9Y, VANGL2, VASH1, VEGFB, VMO1, VPS51, VPS9D1, VSIG10, VWA1, WASF1, WDR18, WDR54, WDR6, WDR77, WDR90, WNT10B, WNT8B, WWC1, XAF1, XXYLT1, YAE1, YBEY, YBX1, YJEFN3, ZACN,
ZBED1, ZBED3, ZBTB12, ZBTB42, ZC3H4, ZC3H8, ZC3HAV1, ZCCHC24, ZDHHC11, ZDHHC8, ZFP36L1, ZFTA, ZFX, ZFYVE21, ZG16B, ZGLP1, ZMIZ1, ZMPSTE24, ZMYND8, ZNF107, ZNF117, ZNF124, ZNF195, ZNF239, ZNF251,
ZNF276, ZNF320, ZNF326, ZNF33B, ZNF362, ZNF37A, ZNF429, ZNF444, ZNF511, ZNF512, ZNF512B, ZNF514, ZNF528, ZNF532, ZNF552, ZNF587B, ZNF589, ZNF605, ZNF618, ZNF648, ZNF652, ZNF667, ZNF692, ZNF703, ZNF747,
ZNF75A, ZNF76, ZNF780B, ZNF786, ZNF789, ZNF814, ZNF827, ZNF837, ZNF879, ZNF883, ZSCAN22, ZSCAN30
